Set: CPC008 HT29 6H-ncgc00167100-01-10.0
Species: Homo sapiens
Database: Enrichr library LINCS L1000 Chem Pert
Set type: genes differentially expressed after treatment with a drug or compound
Resource: https://clue.io/

Up-regulated or higher (11):
- CDH2 (cadherin 2)
- ABHD2 (abhydrolase domain containing 2, acylglycerol lipase)
- ATXN7L1 (ataxin 7 like 1)
- APBB2 (amyloid beta precursor protein binding family B member 2)
- ANGPT2 (angiopoietin 2)
- BBS4 (Bardet-Biedl syndrome 4)
- KANSL1L (KAT8 regulatory NSL complex subunit 1 like)
- GYG2 (glycogenin 2)
- CASP6 (caspase 6)
- HNRNPH2 (heterogeneous nuclear ribonucleoprotein H2)
- CNOT8 (CCR4-NOT transcription complex subunit 8)

Down-regulated or lower (22):
ASCL1 ATAD2 BEX4 BRAP CBFA2T2 CXCR5 EMX1 FAM234B GAPDH GNG5 HUNK IMPDH1 ITGA2 KCTD12 KDM3A LHFPL6 LIN7A OGT OR10J1 SHTN1 ZNF821 ZNF83
